# PANK2

Organism: Homo sapiens
Source: Harmonizome dataset CM4AI KOLF21J CRISPRi Gene Perturbation Atlas
Set type: gene perturbation
Association: gene-gene perturbation associations by differential expression of gene A following perturbation of gene B
Measurement: gene expression by RNA-seq

pantothenate kinase 2. This gene encodes a protein belonging to the pantothenate kinase family and is the only member of that family to be expressed in mitochondria. Pantothenate kinase is a key regulatory enzyme in the biosynthesis of coenzyme A (CoA) in bacteria and mammalian cells. It catalyzes the first committed step in the universal biosynthetic pathway leading to CoA and is itself subject to regulation through feedback inhibition by acyl CoA species. Mutations in this gene are associated with HARP syndrome and pantothenate kinase-associated neurodegeneration (PKAN), formerly Hallervorden-Spatz syndrome. Alternative splicing, involving the use of alternate first exons, results in multiple transcripts encoding different isoforms. [provided by RefSeq, Jul 2008] (NCBI Entrez Gene Database, 80025)

Increased expression (248):
EGFLAM, ROM1, ADGRF5, CMPK2, POU3F2, CNTN5, CSMD3, GPR83, CHAD, EXOC3L1, IQCC, PGC, ADORA1, SPATA31G1, PCDHB11, KLF1, MEP1B, GH2, GPR149, CASQ2, CST1, ARLN, OR14A16, SHISA7, MUC6,
CYP27B1, CRB1, CABP4, IKZF3, ERAP2, CD14, CX3CL1, PLEKHG7, RNASE7, TNFRSF13B, SLC5A1, CCDC87, VSX1, DUXB, XAF1, CD160, LSM7, FNDC7, FAM90A1, FHL5, TRPV6, ADAMTSL5, NFAM1, MANSC4, C6orf58,
SLC46A3, KCNJ9, GJB5, ADAT3, CYP4A11, TM4SF20, MRC1, ZNF467, HCRTR2, CFHR3, SPATA31H1, CCN3, TLE7, GIPC3, PTH1R, BGN, CLDN14, ADGRG3, HTRA4, SLC2A2, P3R3URF, GASK1B, ACOD1, CIMIP4, WASH8P,
SPMIP3, MDFIC2, SHLD3, CD8B2, CTXND1, H3C3, GARIN5B, ABCC11, MYL10, MS4A5, DSG1, LCAT, RHOXF2, RPS17, RAB44, ACTL8, IL36B, SLC22A10, P2RY2, CATSPER3, TMEM235, STYK1, PRG4, PLB1, UTS2,
GLIPR1L2, TCF23, SLC12A3, UBL4B, TFEC, OVOL3, COL19A1, ENDOU, IL27, BTNL9, POU4F1, C11orf91, AQP7, GPR150, NMBR, SLC7A9, PTGIR, KLHL1, LRRC46, LRRC43, CCL27, CLIC5, MR1, MRLN, CSTA,
HLA-DMB, FEN1, ADAM7, SLC6A17, SLC38A3, ALOXE3, ISL2, CDH17, THBD, IGSF6, P2RX2, PRR35, EMP1, GABRR2, HAVCR1, PKDREJ, SLC11A1, HLA-DQA1, TRIM7, RGS4, LHX2, MAB21L1, P2RX3, GJC2, FKBP1A,
POU3F3, PFN1, FUT3, CLNK, BCL2A1, ITGAL, STRC, GPBAR1, ST18, CETP, FXYD2, ISLR2, GOLGA8R, CLCNKA, CCDC166, CROCC2, CNR2, FLNC, KCNC2, PLA2G4E, PLA2G4D, TBPL2, C17orf107, OR3A1, ETV3L,
RPA2, TMEM156, TBC1D26, HTRA3, NEK5, STRADA, TEX46, PIGQ, RABAC1, RPS4X, PPP1R3C, PLEKHN1, MAT2B, NOX3, RPLP1, ST13, USP9X, CLIP3, S100Z, FBP1, SNX17, GCLC, EEF1A1, LRMDA, PLXNA2,
CACNB3, ATR, PIM2, PARD6B, RPS27, ACTC1, NT5C2, NFE2L3, CATSPER4, CXXC4, SMPDL3B, TMED3, ITPR3, RNPC3, TCEAL5, DNMT3B, SSB, NT5C3B, GAPDH, PDE4C, RPL22L1, CLTA, RPS28, SLC25A1, EHMT2,
NIP7, HEXIM1, RAN, POLR2H, ARG2, SPATS2, OXLD1, PPM1G, PPP4C, TMEM161A, IFT140, ARRDC2, TEKT3, BAG6, SPP1, HECTD3, CCDC102A, DHTKD1, UBE2R2, PTMS, APC2, RPS3A, SPSB3

Decreased expression (117):
PANK2, UAP1L1, SFRP5, BIRC2, HSD17B3, NFXL1, FAM186B, SLC60A1, CD79B, TCEANC, ST8SIA4, NAT1, COPG1, KCNC1, NEK9, PCSK1, ITPR2, RPAP2, CILP2, KCNJ10, ITGB1BP2, FUT6, FAM156A, SLC51B, DCAF4L1,
GLRA1, TTLL2, PFKFB1, GRM2, SPNS2, TMEM71, RAMP1, KCNJ8, NUDT18, SYCP1, CCDC13, S100A2, TMEM40, PIRT, SEL1L2, VARS1, CLUL1, TEKTIP1, CHCT1, CFAP52, CHRNA9, PPP1R14C, CERS3, PGLYRP1, GSTT2B,
ARR3, MTMR11, IL1A, GLYATL1B, FHL1, C1orf159, SETD7, BTBD9, HCN2, SCCPDH, MGST3, NCOA7, ADORA2B, MDFIC, GALNT18, CYB5A, ARSL, CPN1, MAT1A, ANXA9, AGER, OR2A14, NUCB1, CYRIA, TNFSF11,
RSAD1, SGTB, UBN2, PKP2, RABEP2, NRXN3, HPS5, LAMB1, FAXC, CDC27, TRAF5, PAM, C6orf89, MTPAP, H2AC12, NBPF11, HPCAL4, ANKRD37, BEAN1, SLC1A1, ATF6B, CFAP70, ISOC2, NAA80, STX6,
PARP12, ZNF611, ZDHHC14, TIGAR, MRPS10, BMPR1A, TRIML2, RLF, GOLGA5, VSTM2B, WNK4, UBQLN4, GLCE, DIDO1, ISG20L2, MAP3K7, PRH1
